# CPC014 VCAP 6H-BRD-K64857848-10.0

Organism: Homo sapiens
Source: Enrichr library LINCS L1000 Chem Pert
Set type: genes differentially expressed after treatment with a drug or compound
Resource: https://clue.io/

Up-regulated or higher (109):
- ADAM17 (ADAM metallopeptidase domain 17)
- AHCYL2 (adenosylhomocysteinase like 2)
- ALAS1 (5'-aminolevulinate synthase 1)
- ALPG (alkaline phosphatase, germ cell)
- AMDHD2 (amidohydrolase domain containing 2)
- APMAP (adipocyte plasma membrane associated protein)
- APOE (apolipoprotein E)
- APPBP2 (amyloid beta precursor protein binding protein 2)
- ARHGAP28 (Rho GTPase activating protein 28)
- ARID1A (AT-rich interaction domain 1A)
- ARID5B (AT-rich interaction domain 5B)
- ATP11B (ATPase phospholipid transporting 11B (putative))
- ATXN2L (ataxin 2 like)
- AURKA (aurora kinase A)
- BAG4 (BAG cochaperone 4)
- BCAP29 (B cell receptor associated protein 29)
- BCL7C (BAF chromatin remodeling complex subunit BCL7C)
- BEST2 (bestrophin 2)
- BFSP2 (beaded filament structural protein 2)
- BLTP1 (bridge-like lipid transfer protein family member 1)
- BTD (biotinidase)
- C1orf116 (chromosome 1 open reading frame 116)
- C1QA (complement C1q A chain)
- C1QB (complement C1q B chain)
- C6orf62 (chromosome 6 open reading frame 62)
- CA12 (carbonic anhydrase 12)
- CACNA1D (calcium voltage-gated channel subunit alpha1 D)
- CACNG4 (calcium voltage-gated channel auxiliary subunit gamma 4)
- CACNG5 (calcium voltage-gated channel auxiliary subunit gamma 5)
- CALU (calumenin)
- CCDC144A (coiled-coil domain containing 144A)
- CCND2 (cyclin D2)
- CCR1 (C-C motif chemokine receptor 1)
- CDC14B (cell division cycle 14B)
- CDO1 (cysteine dioxygenase type 1)
- CEP170 (centrosomal protein 170)
- CFH (complement factor H)
- CHMP6 (charged multivesicular body protein 6)
- CIB2 (calcium and integrin binding family member 2)
- CILP (cartilage intermediate layer protein)
- CLASP2 (cytoplasmic linker associated protein 2)
- CLEC16A (C-type lectin domain containing 16A)
- COPZ2 (coat protein complex I subunit zeta 2)
- CRCT1 (cysteine rich C-terminal 1)
- DDX28 (DEAD-box helicase 28)
- DENND6B (DENN domain containing 6B)
- DICER1 (dicer 1, ribonuclease III)
- DPF2 (double PHD fingers 2)
- EGFR (epidermal growth factor receptor)
- EI24 (EI24 autophagy associated transmembrane protein)
- EIF2B3 (eukaryotic translation initiation factor 2B subunit gamma)
- ELP4 (elongator acetyltransferase complex subunit 4)
- ENPP1 (ectonucleotide pyrophosphatase/phosphodiesterase 1)
- ENSA (endosulfine alpha)
- EPS8L1 (EPS8 signaling adaptor L1)
- ERG28 (ergosterol biosynthesis 28 homolog)
- ETF1 (eukaryotic translation termination factor 1)
- FBL (fibrillarin rRNA 2'-O-methyltransferase)
- FRS2 (fibroblast growth factor receptor substrate 2)
- GHR (growth hormone receptor)
- GNAI3 (G protein subunit alpha i3)
- GOLGA1 (golgin A1)
- GYPA (glycophorin A (MNS blood group))
- H2BC4 (H2B clustered histone 4)
- HAGH (hydroxyacylglutathione hydrolase)
- HLA-DMA (major histocompatibility complex, class II, DM alpha)
- HLA-DRA (major histocompatibility complex, class II, DR alpha)
- HNF4G (hepatocyte nuclear factor 4 gamma)
- IDH2 (isocitrate dehydrogenase (NADP(+)) 2)
- IGFBP1 (insulin like growth factor binding protein 1)
- IL6ST (interleukin 6 cytokine family signal transducer)
- ITCH (itchy E3 ubiquitin protein ligase)
- ITPR1 (inositol 1,4,5-trisphosphate receptor type 1)
- ITPR3 (inositol 1,4,5-trisphosphate receptor type 3)
- KIF15 (kinesin family member 15)
- LIG3 (DNA ligase 3)
- MAP3K4 (mitogen-activated protein kinase kinase kinase 4)
- MBNL1 (muscleblind like splicing regulator 1)
- MCOLN1 (mucolipin TRP cation channel 1)
- NABP1 (nucleic acid binding protein 1)
- NEU2 (neuraminidase 2)
- NFIB (nuclear factor I B)
- NOTCH1 (notch receptor 1)
- NOX4 (NADPH oxidase 4)
- NPAS2 (neuronal PAS domain protein 2)
- PCGF2 (polycomb group ring finger 2)
- PIGF (phosphatidylinositol glycan anchor biosynthesis class F)
- PKP3 (plakophilin 3)
- PLS1 (plastin 1)
- PPP2R5D (protein phosphatase 2 regulatory subunit B'delta)
- PRKAR1A (protein kinase cAMP-dependent type I regulatory subunit alpha)
- RAB3GAP2 (RAB3 GTPase activating non-catalytic protein subunit 2)
- RAD50 (RAD50 double strand break repair protein)
- RASA1 (RAS p21 protein activator 1)
- RASL12 (RAS like family 12)
- RNMT (RNA guanine-7 methyltransferase)
- SORBS3 (sorbin and SH3 domain containing 3)
- SPAG7 (sperm associated antigen 7)
- STUM (stum, mechanosensory transduction mediator homolog)
- TAF1A (TATA-box binding protein associated factor, RNA polymerase I subunit A)
- TAX1BP1 (Tax1 binding protein 1)
- TEX41 (testis expressed 41)
- TMEM230 (transmembrane protein 230)
- WASHC3 (WASH complex subunit 3)
- WSB1 (WD repeat and SOCS box containing 1)
- ZNF586 (zinc finger protein 586)
- ZNF91 (zinc finger protein 91)
- ZWINT (ZW10 interacting kinetochore protein)
- ZXDC (ZXD family zinc finger C)

Down-regulated or lower (81):
ACSL5 AKR1C1 AKR7A3 AKT1 ALDH6A1 APOBEC3G ARHGAP15 ARHGAP33 ATP2A3 AURKA B4GALT7 BABAM2 BAZ2A BBIP1 BCLAF1 BICD2 BMP7 BPHL BRD4 CALU CASP3 CCNG1 CD84 CHRNA4 CLCA1
CLEC7A COPB2 CROCC CRYZ CTTN DUSP3 ECPAS EIF3G ENAH EPRS1 FBN1 FBXO11 FKBP4 FOXG1 G6PC2 GATA3 GPR161 GYG2 HBB HLA-DRA IFI44L IFRD1 JADE2 KARS1 KCNJ13
KCNJ14 KIAA0319L KLHL21 LHX1 MACF1 MCFD2 MVB12B NMT1 NPC1 NPR2 NUP210 PAFAH1B1 PCM1 PDE4DIP PIGB PIGK PLEKHH3 PPP1CA PROS1 PTPRK RBM6 REEP5 RFX5 SHB SMNDC1
SPTAN1 STC1 TRAPPC6A UBE3C ULK2 ZNF451
